Organism: Homo sapiens
Source: Enrichr library LINCS L1000 Chem Pert
Set type: genes differentially expressed after treatment with a drug or compound
Resource: https://clue.io/

Up-regulated or higher (15):
- AKT3 (AKT serine/threonine kinase 3)
- ANKRD12 (ankyrin repeat domain 12)
- BEX4 (brain expressed X-linked 4)
- CASKIN2 (CASK interacting protein 2)
- CD81 (CD81 molecule)
- CDHR1 (cadherin related family member 1)
- CLN3 (CLN3 lysosomal/endosomal transmembrane protein, battenin)
- ECPAS (Ecm29 proteasome adaptor and scaffold)
- EP300 (EP300 lysine acetyltransferase)
- IL16 (interleukin 16)
- KIAA0319L (KIAA0319 like)
- LYRM1 (LYR motif containing 1)
- NR0B1 (nuclear receptor subfamily 0 group B member 1)
- PTK2B (protein tyrosine kinase 2 beta)
- SYNGR3 (synaptogyrin 3)

Down-regulated or lower (7):
- AMDHD2 (amidohydrolase domain containing 2)
- ATN1 (atrophin 1)
- AURKA (aurora kinase A)
- CACNA1I (calcium voltage-gated channel subunit alpha1 I)
- CDK10 (cyclin dependent kinase 10)
- ECEL1 (endothelin converting enzyme like 1)
- NOS3 (nitric oxide synthase 3)

Gene list: CPC014 HT29 6H-gr-235-10.0
